linc1555 experiment 139
Mus musculus, LncRNA2Target, expression changes after lncRNA knockdown or overexpression

Genes that go up (25):
- Arid5a (AT-rich interaction domain 5A)
- Cdx1 (caudal type homeobox 1)
- Col13a1 (collagen, type XIII, alpha 1)
- Dennd6b (DENN domain containing 6B)
- Evx1 (even-skipped homeobox 1)
- Fbxl14 (F-box and leucine-rich repeat protein 14)
- Frzb (frizzled-related protein)
- Fxyd4 (FXYD domain-containing ion transport regulator 4)
- Gpr4 (G protein-coupled receptor 4)
- Gpx2-ps1 (glutathione peroxidase 2, pseudogene 1)
- Gsdma (gasdermin A)
- Kcns3 (potassium voltage-gated channel, delayed-rectifier, subfamily S, member 3)
- Krt28 (keratin 28)
- Nol12 (nucleolar protein 12)
- Nrarp (Notch-regulated ankyrin repeat protein)
- Ntn3 (netrin 3)
- Pitx1 (paired-like homeodomain transcription factor 1)
- Prdm6 (PR domain containing 6)
- Rab38 (RAB38, member RAS oncogene family)
- Rerg (RAS-like, estrogen-regulated, growth-inhibitor)
- Spic (Spi-C transcription factor (Spi-1/PU.1 related))
- St3gal6 (ST3 beta-galactoside alpha-2,3-sialyltransferase 6)
- Tfeb (transcription factor EB)
- Tmprss5 (transmembrane protease, serine 5 (spinesin))
- Zfp407 (zinc finger protein 407)

Genes that go down (8):
Esrra, Fam8a1, Pigq, Echs1, Micu2, Cacnb3, Cks2, Specc1
